Granisetron-175 mg/kg in Water-Rat-Liver-1d
Rattus norvegicus, Enrichr library DrugMatrix

Set type: genes differentially expressed in rat or human cells and tissues after a compound
Resource: https://ntp.niehs.nih.gov/drugmatrix/

Up-regulated or higher (304):
Aadac, Aadat, Abat, Abcb6, Acly, Acsl4, Acss2, Acta2, Adh1c, Adss2, Agpat2, Akr1c14, Akr7a3, Alb, Amfr, Ankrd13c, Apoa1, Apoo, Arhgap11a, As3mt, Tat, Atg12, Atp5f1a, Atp5f1c, Atp5f1d,
Atp5mc2, Atp5mf, Atp5pb, Atp5po, Bcap31, Bkgd, Bola3, Btf3, C1qbp, C4bpb, C5l1, Calm2, Capn10, Ccna2, Cdca8, Cdip1, Cdk1, Cdk9, Cdkn2c, Cdkn3, Cdv3l1, Cenpt, Cept1, Cfl1, Chchd3,
Chdh, Chmp5, Chpt1, Chrac1, Chrnb3, Churc1, Clpx, Clta, Cltc, Cmc1, Cog2, Col4a1, Col4a5, Commd6, Coq3, Cox5a, Cox7b, Cr1l, Cyp2j3, Cyp51, Cyp7a1, Dctpp1, Depp1, Dnajc15, Dph3,
Dpyd, Dstn, Dynll1, Ebp, Ece1, Eef1g, Ehd1, Eif3h, Enc1, Enpep, Enpp3, Ephx1, Ergic1, Etfb, F10, Fabp1, Fahd2a, Fasn, Fbxw5, Fetub, Fmo5, Fth1, G6pc1, Gabarap, Gbe1,
Gc, Gclc, Ggh, Gldc, Glod5, Gls2, Gsta2, Gstm1, Haus4, Havcr1, Hebp1, Hexa, Hhex, HIAT1, Hmga2, Hmgb1, Hmgn5b, Hnrnpk, Hnrnpm, Hrg, Hsd17b10, Hsd17b12, Hspe1, Hypk, Id2,
Ilk, Insig2, Irak1, Itpa, Kdelr2, Kifc1, Pnp, Krcc1, Ldha, Ldhal1, Lipc, LOC120101643, LOC302085, LOC685548, Ltap1, Luc7l2, Lypla1, Macroh2a1, Mal2, Manf, Mdh2, Mgat4b, Mgmt, Mif, Mki67,
Mmp14, Mpst, Mrpl15, Mrpl16, Mrpl27, Mrpl30, Mrps12, Mrps30, Msmo1, Mtarc2, Mtss1, Myh9, Ndufa3, Ndufb11, Ndufb5, Ndufb7, Ndufb8, Ndufs2, Ndufs6, Nedd4, Ninj1, Nlgn2, Nme1, Nme2, Nnt,
Nop10, Nqo1, Nr1h4, Nsdhl, Nudt7, Ola1, Os9, Osbpl9, Osgin1, Pacc1, Pdcd2, Pdcd6ip, Pemt, Pgam1, Pgls, Pgrmc1, Phb2, Pitrm1, Plin3, Pnrc1, Pnrc2, Pon2, Popdc2, Ppa1, Prc1,
Prdx1, Prdx2, Prelid1, Prodh2, Psmb4, Psmb9, Psme1, Ptcd3, Pts, Rack1, Ran, Rbbp7, Rfc1, RGD1561181, RGD1564906, RGD1565157, Rnf128, Rnf139, Rpl10, Rpl10a, Rpl12, Rpl21, Rpl23, Rpl29, Rpl32,
Rpl35a, Rpl39, Rps10, Rps11, Rps15, Rps17, Rps19, Rps20, Rps3a, Rps5, Rps6, Rps7-ps20, Rps8, Rpsa, Sap18, Sdc2, Sdhd, Selenoh, Sephs2, Serpina10, Serpind1, Slc10a1, Slc22a18, Slc25a3, Slc2a2,
Slc39a4, Smim7, Smpd1, Snrpel1, Sod1, Son, Sorbs1, Sparc, Spc24, Spcs3, Sptbn1, St3gal6, Stard10, Stmn1, Sub1, Sult1a1, Sult2a1, Tacr1, Tent2, Tgoln2, Timm13, Timm8a1, Tm9sf2, Tmed10, Tmed7,
Tmed9, Tmem150a, Tmem256, Tmem97, Tmpo, Tpt1, Trpm7, Tspan31, Ttn, Tuba1b, Tubb4b, Txn1, Ube2l6, Ufsp2, Ugt2b15, Upb1, Uqcrc2, Uqcrh, Urah, Urod, Vim, Vkorc1, Vtn, Wdr13, Xpc,
Xpo1, Ybx1, Zc3h15-ps3, Zfand6

Down-regulated or lower (296):
A2m, Abcb11, Abhd14b, Abhd8, Abi1, Acaa1b, Acaa2, Acadl, Acadvl, Acox2, Acsl1, Adi1, Adra2b, Adtrp, Ahcy, Aif1, Akr1a1, Akr1d1, Alas2, Alcam, Amacr, Apcs, Apoa2, Apoe, Arf5,
Arl1, Arl8b, Asgr1, Asic3, Atg101, Atp2b1, Atp5mc3, Atp6v0b, Atp6v1c1, Avpr1a, Azgp1, Baat, Bcas2, Bsg, C13h1orf115, C18h18orf32, C1qa, C3, C4bpa, C9, Ca3, Canx, Cavin3, Ccdc47, Ccl6,
Cd302, Cd74, Cdc42, Cdo1, Ceacam9, Cebpa, Cela1, CES5, Cfi, Cideb, Clec4f, Clp1, Clu, Comt, Copb2, Cp, Cpb2, Cpped1, Cpq, Creg1, Csad, Csrp1, Cstb, Ctla2a, Cuta,
Cxxc5, Cyp1a2, Cyp2a2, Cyp2c22, Cyp2c6, Cyp2e1, Cyp3a18, Cyp3a23-3a1, Dcxr, Ddc, Ddx1, Ddx6, Decr1, Dgat2, Dhrs1, Dhtkd1, Dnajb9, Dohh, Dpys, Dus1l, Dusp2, Dynll2, Echdc2, Echs1, Eef2,
Ehhadh, Eif5, Emc3, Enpp2, Etf1, Ethe1, Fabp7, Fbxo9, Fcna, Fgb, Fkbp11, Fmo1, Ftcd, G0s2, Gadd45gip1, Gars1, Gda, Ghdc, Gjb1, Glmp, Glul, Glyatl2, Gne, Gnmt, Gpha2,
Grhpr, Hacl1, Hal, Hao2, Hp, Hprt1, Hsd17b2, HSD3B, Hspa5, Hspa8, Hspb3, Ibsp, Isca2, Itih3, Itih4, Ivd, Katnbl1, Kcna2, Khk, Klf9, Kynu, Lamp1, Lamp2, Lamtor2, Larp4b,
Lcat, Ldhd, Lhpp, Lias, Lman1, Lrp1, Lrpap1, Macrod1, Map2k5, Marchf6, Mat1a, Mgat1, Mgst1, Mogs, Mrpl9, Mrps35, Mrps5, Mrps7, Msrb1, Mtarc1, Nap1l4, Ndufa5, Nfatc4, Nfe2l2, Nipsnap3a,
Nit1, Nrbp2, Nrep, Nsun2, Nt5e, Orm1, Otc, Pabir1, Pccb, Pck1, Pdia3, Pecr, Peli1, Pfkfb1, Pgap6, Pigr, Pitpnb, Pklr, Plau, Plbd2, Plg, Plpp3, Pole4, Polg2, Polr2i,
Pon1, Ppp1r3c, Prdx4, Prkd3, Proc, Prodh1, Psma4, Psma6, Psmb7, Psmc2, Psmd3, Psmd4, Psmd6, Pttg1ip, Puf60, Pxmp2, Rab11a, Rab29, Rab5if, Rarres2, Rcl1, Rdh7, Retsat, RGD1563521, Rhog,
Rnase4, Rnf10, Rpl18, Rpl6, Rpp14, Rrp7a, RT1-Da, S100a16, S100b, Sar1b, Sars1, Sccpdh, Sdhb, Sec11a, Selenop, Serp1, Serpina3m, Serpina3n, Serping1, Serpini2, Sert1, Sf3b2, Shmt2, Sigmar1, Slc22a1,
Slc25a10, Slc25a30, Slc37a4, Slc38a3, Slc40a1, Slc66a2, Slc6a13, Smad5, Smim14, Snw1, Spp2, Srrm2, Srsf5, Stac3, Stat3, Stau1, SULT1C1, Sult1e1, Swi5, Thap3, Tln2, Tm4sf4, Tmbim6, Tmem176a, Tmem205,
Tprg1l, Trir, Trnt1, Tsc22d1, Tsku, Tspan12, Tst, Ttc1, Txndc15, Tyrobp, Ube2b, Ubl4a, Ugp2, Use1, Usp38, Vamp4, Vps51, Wbp2, Wfdc2, Yipf1, Znrf1
